# CPC001 HA1E 24H-o-2050-10.0

Organism: Homo sapiens
Source: Enrichr library LINCS L1000 Chem Pert
Set type: genes differentially expressed after treatment with a drug or compound
Resource: https://clue.io/

Up-regulated or higher (46):
AASS ABAT ABCA1 ACSF2 AHR ANAPC5 ANKRA2 ANKRD10 ARID4B ASMT BMP7 BNIP3 BTBD7 CCND1 CD320 CD4 CDC42EP1 CDK1 CEP76 CFTR CMAS CPA2 CTNNAL1 EXOSC4 FOXM1
FRS2 IER3 IGHM IGHMBP2 IL2RB IREB2 ITGA2B ITGB1BP1 ITSN1 KEAP1 NQO2 NR3C1 PRPF18 PTMA PUS7L RBKS SPICE1 SPIDR TADA3 ZNF821 ZNHIT6

Down-regulated or lower (45):
- CYSLTR2 (cysteinyl leukotriene receptor 2)
- CD7 (CD7 molecule)
- CDK16 (cyclin dependent kinase 16)
- GP2 (glycoprotein 2)
- DHRS2 (dehydrogenase/reductase 2)
- CEP135 (centrosomal protein 135)
- GNB5 (G protein subunit beta 5)
- B9D2 (B9 domain containing 2)
- ZNF132 (zinc finger protein 132)
- CHRD (chordin)
- AKR1C1 (aldo-keto reductase family 1 member C1)
- FNDC4 (fibronectin type III domain containing 4)
- CEP85 (centrosomal protein 85)
- LYRM1 (LYR motif containing 1)
- BCAT2 (branched chain amino acid transaminase 2)
- ADCY2 (adenylate cyclase 2)
- IL17RC (interleukin 17 receptor C)
- IL22RA1 (interleukin 22 receptor subunit alpha 1)
- BBIP1 (BBSome interacting protein 1)
- CACNB2 (calcium voltage-gated channel auxiliary subunit beta 2)
- GNG12 (G protein subunit gamma 12)
- OGDH (oxoglutarate dehydrogenase)
- DICER1 (dicer 1, ribonuclease III)
- COPS8 (COP9 signalosome subunit 8)
- ITGA6 (integrin subunit alpha 6)
- CLTA (clathrin light chain A)
- CHRDL1 (chordin like 1)
- ATP8A1 (ATPase phospholipid transporting 8A1)
- BEX4 (brain expressed X-linked 4)
- LILRB3 (leukocyte immunoglobulin like receptor B3)
- APEH (acylaminoacyl-peptide hydrolase)
- IFI44L (interferon induced protein 44 like)
- GLP2R (glucagon like peptide 2 receptor)
- ITGA5 (integrin subunit alpha 5)
- C1orf21 (chromosome 1 open reading frame 21)
- ACRV1 (acrosomal vesicle protein 1)
- CNOT8 (CCR4-NOT transcription complex subunit 8)
- PTPN21 (protein tyrosine phosphatase non-receptor type 21)
- CAV2 (caveolin 2)
- EPB41L1 (erythrocyte membrane protein band 4.1 like 1)
- DSCR4 (Down syndrome critical region 4)
- SLC1A1 (solute carrier family 1 member 1)
- BPESC1 (blepharophimosis, epicanthus inversus and ptosis candidate 1)
- EGOT (eosinophil granule ontogeny transcript)
- RADX (RPA1 related single stranded DNA binding protein, X-linked)
